Organism: Homo sapiens
Source: Harmonizome dataset LINCS L1000 CMAP CRISPR Knockout Consensus Signatures
Set type: gene perturbation
Association: gene-gene associations by differential expression of gene A following perturbation of gene B
Measurement: gene expression by L1000 assay

Increased expression (250):
PCP4, RPS4Y1, TFF3, HS2ST1, RHOB, MGP, SORBS2, CES1, CCP110, AKR1C2, C2CD5, TGFBR2, MAOA, ASPN, ZMYM2, SERPINF1, SDC2, CADM1, CPS1, TMT1A, AGR2, SLIT2, ANO1, KIF14, IGFBP5,
ROCK2, SOBP, MYH11, DMD, MYO5C, GLUL, TBC1D8, STK39, CTSH, KMT5B, A2M, EPCAM, RFC5, IGF1, ACD, SORBS1, AKR1C1, SETBP1, FBLN1, CAMK2N1, MUC5B, RBPMS, LEF1, SLC25A13, GPC3,
MAPK6, CHKB, AHSG, PPP2R1B, POLR2D, HSD17B6, NAV2, PDK3, F5, CP, DCLK1, TBL1X, LMO3, ENPP1, SYBU, KIF1B, PHACTR2, YWHAH, ITIH3, FMO3, CCL19, SORD, C2, CRLF1, COBLL1,
FGG, AGT, EPB41L4B, NPTX1, TXNDC9, PURA, ASGR1, ATP2A3, UCP2, SCG5, PTCH1, ABAT, HMGB1, ITGA6, LPP, MAD1L1, GRB14, SYT17, ITIH2, KLF9, HMGCS1, NBEA, ZNF423, CRIP1, SMARCA1,
PMM2, IRS1, ASAP2, FKBP1B, VDAC1, PLPP1, APOA2, FRY, CNN1, GNAS, C4BPA, GALNT12, MFAP5, DIXDC1, SERINC5, ARID4A, CHGB, PIGB, GMDS, F13A1, OLFM1, AK4, DIO2, HMGB3, NRTN,
WFDC2, PAX5, DDAH1, MID1, SPEN, ACTG2, PTGIS, SIK2, ITPR1, PDP1, SPOCK1, RMND5A, KCTD14, EXPH5, RERE, AGL, AOC3, MTUS1, LRP5, NADK, HNRNPA1, KCND3, SRD5A1, ENO2, LYZ,
TACC2, CXADR, FUCA1, MAFB, FHL1, CXCL9, ESD, SLC7A1, PER2, PTBP2, CD163, ZBTB18, CDK8, CHN2, SMYD2, GNAZ, TGM2, DDHD2, GSN, TULP4, TRAPPC3, LZTFL1, SRSF1, CYBA, ZCCHC14,
PDE8B, ABCC1, RNF130, TMEM131, SKP2, PIK3R1, NFIB, PER3, UBE4B, ALDH3A2, PAH, AMBP, GDE1, CST4, ANKRD17, FGFR3, UBL3, RANBP1, CYP2E1, AKR1D1, SLC27A2, STK38L, RPL36AL, TMSB15A, HSPH1,
KCNMB1, CUX1, KLF7, FGL1, SERPIND1, SERPINA1, UGP2, SEMA3F, UBQLN2, HNRNPD, GPX2, SULT1A1, KYNU, PRKCZ, PDE3B, MPHOSPH9, SLC46A3, NUSAP1, HGSNAT, SRSF10, BPIFA1, TNS3, HACD3, C1RL, LTA4H,
FMO2, ID1, GCNT1, RSRC2, DYNLL1, PELI2, HNRNPA3, SERPINA7, EMP2, CHD7, DKFZP586I1420, CACNB2, DPT, MLPH, MPPED2, PGC, MSX1, ALDH1A3, TFF1, RMI1, MAP4K4, ADGRA3, CRIP2, CROCCP2, CTSZ

Decreased expression (250):
SRGN, XIC, S100A9, HOPX, IFI27, CASP10, LGALS1, TNFSF10, CLC, PCCB, GRB7, PDGFRA, CA2, IFIT3, MBOAT7, TFPI2, CD58, JCHAIN, S100A8, IFI44, IFIT1, TARP, FIS1, RNASE2, IFI44L,
EEF1A2, ECM1, SLC2A5, S100A7, CXCL11, LGALS13, HBD, ARNT2, IFI16, CTSG, GMPR, STK10, PLAT, PDZK1IP1, BHLHE41, CSTA, PCSK1N, TRIP6, SELL, MPO, PPBP, PITX3, NPIPB3, BST2, SCPEP1,
AQP1, RTN2, PTN, IFI35, H2AC6, BLVRB, NPY1R, RSAD2, TNNT1, CXCL10, KLK7, CYTIP, AREG, NPEPL1, HOMER3, TMEM255A, CRABP2, LYPD1, NCF2, H1-2, PIEZO1, CLIC5, RHOC, EIF5A, BAMBI,
PDE4B, IL13RA2, UBE2L6, HERC5, CD48, KLK6, EAF2, GJA1, SSPN, ELANE, INAVA, PRTN3, ITM2C, GUSBP3, GLIPR1, ZNF395, FEZ1, CLDND1, MXRA7, FAM30A, EMP3, LXN, RNASE3, SHC1, ISG15,
ANXA1, TPM4, ACP3, KRT14, UCHL1, HCRT, CHMP5, EXT1, RAI14, SAMSN1, ANXA6, ATP10B, TGFB1, EPS8L1, CDC42, WWTR1, GATM, IL15, SEMA5A, IFNGR1, GSDMB, SLC1A1, UBE2E1, EVI2A, UROD,
SPINK2, PLIN3, ORC1, FOSL2, LACTB2, SMARCD3, SNAI2, ADCY7, QSOX1, TSPAN12, CREM, BAALC, ATP8B1, WLS, CD69, FSCN1, ARPC1B, STK17A, ITGAM, MUC16, TNFSF4, IRF7, LSM5, LSP1, RNF11,
GBP1, S100A12, PFKFB3, AHSP, SERPINB2, OASL, SPON1, SEMA3C, SLC7A7, DCTN3, TOMM34, GPR65, UROS, AZU1, PSMB9, HSPB8, CXCL5, BLTP2, BIRC3, KLK8, THBS1, RHOBTB3, ALOX5AP, PI3, SMARCA2,
MIA, PRG2, NDUFB6, CASP1, ZNF160, USP18, CANT1, SLC16A4, GOLT1B, ACAA1, SLAMF7, IFIT5, ASNS, NEK7, IFIT2, HNRNPL, KCTD12, JAG1, DYNLT1, TNFAIP6, IFITM1, G3BP1, MYDGF, ADD3, TIMP1,
PRKCA, RASSF2, CTSW, PPP1R3C, LCN2, ANXA2, TMEM45A, CRELD2, ABCA8, CST7, LIF, S100A10, ALOX15B, ELOVL1, P4HTM, TUBA4A, AHNAK, XAF1, CEACAM6, PON2, FXYD5, TSPO, CXCL8, MCL1, REXO2,
MMP7, TENT5C, RNF125, DDX10, FKBP4, CRYBG1, DEFA4, CD53, IRF1, SH2B3, BPI, RIGI, JMJD6, PHLDA2, CNIH4, NFE2, OPTN, GYPC, RCAN1, AMZ2, TFPI, GPR171, KLK10, CLCA4, MX1

Set: GABRA4
gamma-aminobutyric acid (GABA) A receptor, alpha 4. Gamma-aminobutyric acid (GABA) is the major inhibitory neurotransmitter in the mammalian brain where it acts at GABA-A receptors, which are ligand-gated chloride channels. Chloride conductance of these channels can be modulated by agents such as benzodiazepines that bind to the GABA-A receptor. At least 16 distinct subunits of GABA-A receptors have been identified. This gene encodes subunit alpha-4, which is involved in the etiology of autism and eventually increases autism risk through interaction with another subunit, gamma-aminobutyric acid receptor beta-1 (GABRB1). Alternatively spliced transcript variants encoding different isoforms have been found in this gene.[provided by RefSeq, Feb 2011] (NCBI Entrez Gene Database, 2557)
Link: https://ncbi.nlm.nih.gov/gene/2557
